# SNAPIN

Organism: Homo sapiens
Source: Harmonizome dataset CM4AI KOLF21J CRISPRi Gene Perturbation Atlas
Set type: gene perturbation
Association: gene-gene perturbation associations by differential expression of gene A following perturbation of gene B
Measurement: gene expression by RNA-seq

SNAP-associated protein. The protein encoded by this gene is a coiled-coil-forming protein that associates with the SNARE (soluble N-ethylmaleimide-sensitive fusion protein attachment protein receptor) complex of proteins and the BLOC-1 (biogenesis of lysosome-related organelles) complex. Biochemical studies have identified additional binding partners. As part of the SNARE complex, it is required for vesicle docking and fusion and regulates neurotransmitter release. The BLOC-1 complex is required for the biogenesis of specialized organelles such as melanosomes and platelet dense granules. Mutations in gene products that form the BLOC-1 complex have been identified in mouse strains that are models of Hermansky-Pudlak syndrome. Alternative splicing results in multiple transcript variants. [provided by RefSeq, Jun 2012] (NCBI Entrez Gene Database, 23557)

Increased expression (242):
COX7A1, CD1D, CX3CL1, PPP1R9A, MUC1, GAL, RAB17, HES3, RIMBP2, DRICH1, NME5, CORT, MC4R, CLU, DUXB, LIPF, ISM2, SYCP2, GPR4, GJA5, HMGCLL1, LY86, FGF21, UCN, IYD,
MS4A4E, BMP8B, ADAM33, SIGLEC9, RGPD3, CPB2, FABP12, CCDC38, SHE, S100A5, COL15A1, LGALS2, KLLN, SP6, TCEAL4, GPHB5, GMFG, TDRD6, MSC, OPRL1, CMBL, FAM86B2, ASPA, KCNMB1, TNIP3,
THRSP, POSTN, RPL26L1, GNAT2, C2orf78, CSNK2A2IP, SMIM33, STING1, GOLGA6L7, TYROBP, SPRR2F, ANO7, LMNTD2, PROC, MYPN, DOK7, DOK2, PYDC5, DIPK2B, TAMALIN, SPMIP1, ZC3H11C, FAM240C, ADAMTSL4-AS2, H3C13,
GREP1, TMEM272, TMEM273, FREY1, RNF227, KASH5, F5, CCDC42, HNF1A, MSX2, CATSPER3, CD79A, SCN10A, AXDND1, ERVFRD-1, TMIE, TFPI, PCDHB11, KLHL33, PCDHA7, TLR7, AWAT1, SLC9A3, DLK1, NPIPB8,
GPR83, ZAR1L, TAS1R1, ARHGAP15, PPM1L, CCR7, EXOC3L4, AMY2A, ESR1, FOXD1, CSNK2A3, RPL5, KCNS1, ADORA3, HHATL, HSPA1L, SMIM23, ZNF784, CDHR5, LCN2, SLC32A1, RPL9, SERPINB10, CFH, BOLL,
HSF4, PMP2, DCAF12L1, PCDHGB5, RPA4, NPPA, LRRC43, ARHGAP20, DNAJB13, SLC6A17, SULT2A1, SLC6A12, PRTN3, PGR, SH2D1A, LY6G6D, NAT8, LAMB4, CCNA1, GBX2, TEX29, SRD5A2, AICDA, CHIT1, C16orf78,
CTTNBP2NL, RANBP3L, CCDC27, VWA3A, COL17A1, PLA1A, ZNF596, COPS3, KLK4, GOLGA8N, PRR22, CYP2C19, XIAP, PRR29, SPAG8, CD80, CD8B, BRI3, IL17B, ARGFX, RASGRF1, CD22, SLC10A6, TMEM88, ASCL5,
OR5A1, HRG, DCST1, DNAJC22, GPD1, LIMS3, CARNS1, SYTL5, ADGRF4, NRGN, ZNF648, SGCA, FUT3, FAM161B, GH1, BLVRB, LANCL3, HIGD1B, JADE3, MADD, OR2AG2, JPH2, RREB1, GHDC, MAN2B2,
FAM169A, COQ6, LRRIQ3, DNAJB7, PROSER1, RAB7A, IFT54, PLAAT3, KLF12, GPC6, GAR1, JMY, DNAJC18, UXS1, TAF5, TASOR2, CAGE1, STT3A, RPSA, DIP2B, TMSB4X, DCC, ARL8B, CPSF6, COL6A2,
TIGD7, NEURL1B, THOC3, GDI1, SENP8, CUTA, PLCXD2, NPPC, EPHB1, KHDRBS1, LMCD1, COPS5, GALNS, TMCO1, SLC2A8, RIPK2, KLHDC10

Decreased expression (114):
POLA1, TMPRSS11D, FAM3A, ZNF282, FCHO1, TERT, PRKD3, CCDC74B, ADGRA3, USP21, NPIPA5, POLE4, ELN, ADRA2A, SLC22A2, EXOC8, NOC2L, CHD9, SNAPIN, CACFD1, MOG, MAN2A1, KMT2D, OMG, RAB1A,
PRSS36, LGR5, IDUA, CYP26A1, ITIH2, CAMK1G, PARP10, LCN10, C19orf85, LOC124906010, CFAP276, LINGO3, DDTL, CYP2F1, MAGEB1, HRH4, MAGEA4, MTTP, TRIL, VEZF1, KCNRG, SPMIP10, SCIN, RSPH14, BHMT,
OPTC, ERVV-2, FNDC8, CPZ, CISH, LRRC32, RECK, NKPD1, DNAH6, GABRR1, FCER1G, ELL3, C6orf163, CTF1, CCR10, ABHD14A, GPM6A, BMP1, ZNF883, UFM1, DPPA5, ZNF584, ROCK2, CTTN, SNRK,
PLOD3, FBN2, CYB5R1, EVI5, FLT1, TSC22D3, EMILIN2, MITF, SNRPA1, CCDC150, HDIP1, EIF3E, CUEDC2, HLA-DQB1, ABCC6, EPSTI1, LMO2, MCPH1, PREX1, FAM217A, PRIM1, CLPSL2, FLAD1, ZNF337, KLHDC3,
SHPK, RTTN, ZNF816, IGSF9, SHISAL2B, CDHR1, WLS, ZNF772, CUX2, PPP1R3F, ATG10, BRI3BP, CHLSN, NCOR1
